# STK10 knockdown 96h HEPG2

Organism: Homo sapiens
Source: Enrichr library L1000 Kinase and GPCR Perturbations
Set type: genes differentially expressed after knockdown, knockout, mutation or overexpression of the named gene
Resource: https://clue.io/

Up-regulated or higher (300):
ABCB7, ABCC5, ACOXL, ACVR1B, ADAM2, ADAM3A, ADCY1, ADCY10, ADGB, ADRA1A, ADRA1D, ADRB1, AGAP2, ALKBH4, ALPI, ANKRD36BP2, ANKS1B, AP3S2, ARHGAP35, ARL3, ARSD, ASB4, ASCL2, ATP6AP2, ATXN3,
ATXN3L, B3GALT1, BAZ1B, BMP8A, BOK, BRF1, BTN2A2, C13ORF41, C5AR2, CARD10, CCDC57, CCDC70, CCDC85B, CDK13, CEMP1, CEP97, CFAP410, CHRNA4, CMA1, CNGB3, CNTN6, CROCC, CRX, CRYGD, CSNK1G1,
CSNK2A2, CTNND1, DBP, DGKE, DKKL1, DLGAP1, DLX4, DNAJB12, DNAJC28, DRC11, DRD3, DRD4, DST, DTNB, DYRK1B, EDA, EFNA2, EGFR, EIF4G3, ERC2-IT1, ETV2, ETV3, ETV7, FAM110D, FBXW10B,
FETUB, FKRP, FLJ13224, FOXD3, FOXH1, FOXL1, FUT7, GDF11, GDF15, GFRA2, GH2, GLRA1, GLRA3, GNB5, GOLGA2P5, GOSR1, GP5, GPR135, GPR162, GPR25, GPR31, GPR85, GRIN2D, GRIP1, GSC2,
GSG1, GTF3C2, H1-1, H1-6, H2AC15, H4C7, HCG4, HCRTR1, HDAC7, HES2, HEXA-AS1, HGC6.3, HOXB8, HOXD12, HOXD9, HS6ST1, HTR7P1, IFNA1, IGFALS, IGH, IGLV6-57, IL23A, ING1, INHA, INPP5B,
IQCC, ITGB1, JAK3, KCNC2, KCND3, KCNH1, KCNIP2, KHDC4, KIAA1661, KIR3DX1, KNL1, KTN1, L2HGDH, LBX1, LCMT2, LINC00837, LIPE, LOC100130331, LOC100294145, LOC100505960, LOC1720, LOC257152, LOC51145, LOC57399, LOC729164,
LRIT1, LRRC23, LTB4R2, MAGI2, MAGIX, MAN1A2, MAP1A, MAPRE3, MAU2, MBL1P, MED9, MGAT3, MKRN3, MLL4, MLLT1, MLNR, MOS, MPIG6B, MR1, MTMR8, MTNAP1, MUSK, MYL10, NAG18, NECTIN1,
NEUROG3, NFKBIL1, NIPAL3, NPHP4, NRG2, NT5M, OPRM1, OR2H2, OR3A2, PCDHA10, PCDHA2, PCDHB1, PDC, PDE11A, PDX1, PEX5, PGK2, PHF3, PIAS2, PIK3R4, PIWIL1, PLEKHH3, POFUT2, POU1F1, PPARA,
PPIA, PPP4R4, PPY2P, PRAF2, PRDM8, PRKN, PRLR, PRO2964, PRPS1L1, PRRG2, PSD, PSD4, PURG, PYGO1, QPCTL, QTMAN, RASSF8, RBBP9, RBMXL2, RBMY2FP, RFPL1, RPL7, RS1, RXFP3, SACK1E,
SBF1, SCNN1D, SERGEF, SFRP5, SHH, SIGLEC8, SIK2, SIX5, SLC12A9, SLC18A3, SLC25A42, SLC2A4, SMIM14, SNTB2, SNTG2, SOCS3, SOX14, SOX15, SPO11, ST8SIA2, TACR1, TAOK2, TBC1D22B, TCL6, TCP10L3,
TEF, TEX13A, TEX13B, TMCO1, TMOD2, TNFSF11, TNP2, TNPO2, TRBV10-2, TRMT44, TRMT9B, TRPC5, TSKS, TTLL3, TTTY2, TYW2, UBE3A, UTF1, VENTXP1, VPS39, VPS50, VPS52, VSX1, WAPL, WNT1,
WSCD2, ZBTB3, ZBTB33, ZBTB48, ZCCHC14, ZIC4, ZKSCAN5, ZNF16, ZNF197, ZNF221, ZNF224, ZNF24, ZNF355P, ZNF362, ZNF407, ZNF41, ZNF444, ZNF460, ZNF473, ZNF576, ZNF609, ZNF771, ZNF81, ZPR1P1, ZXDB

Down-regulated or lower (300):
SLC25A22, STK16, PNO1, IFNA16, CFAP70, RASSF7, PEG10, OSGEP, SEMA4F, NKX2-5, PYHIN1, KCNMB2, SARS1, PFDN1, ARSB, RPS14, HROB, PSG11, IFNA7, GART, MYOZ3, RORB, MCPH1, AP4S1, OR7A17,
ARSF, ATG10, TMEM39A, RASGRF1, USP39, SLC1A7, KCNC4, KAT2A, NEURL1, MKNK1, BNIP1, DUSP3, DPH5, ARF5, LINC00472, COQ4, LRRC40, DPF3, KRT8, SNX15, HFE, CASR, FAM66D, PGP, OXA1L,
SDHB, TLE1, KRT23, VAV2, RNF185, GGA3, MRPL11, EIF3F, PLIN2, MPP3, GSK3A, OR2H1, IGHG1, NOP16, TRPC2, FAM76A, PAXBP1, ZNF688, FSTL4, PSME1, PKD2L1, NENF, SLCO1A2, CASP4, MCMBP,
COA7, OSGEPL1, MCOLN3, LOC100507424, RPS4X, OSGIN2, KIAA1654, FTSJ1, SLC5A2, ZNF32, FAM204A, PRR34, KCNJ14, ZFR2, MUC8, RPS13, GLE1, POM121L2, ADAMTSL4, ACOT11, CFAP74, HRH3, TEDC2, TTLL5, ACRV1,
EXOSC2, MEFV, PRDM5, GPR45, SLC12A3, SETD4, SCN11A, TSEN2, ZNF208, LRRC37BP1, YWHAH-AS1, SLC39A9, FGF16, SGCD, DNPEP, RPLP0, EEF2KMT, ITSN1, PIWIL2, ENOPH1, PTGER1, LOC100130741, VWA7, HIVEP3, IL19,
NDUFS3, SHBG, NUFIP1, RPS18, BTN1A1, ATXN7L1, FBP2, CNTN5, PRDM11, TRAF6, PFN1, TPT1, LOXL3, RPL41, NPY4R, NSMCE4A, SIRPB1, PMCHL1, PCSK6, OBP2A, MSL3, RPL19, RPS6, TTC21B, ADAMTS13,
NCAPH2, SPN, APEX1, SPINT3, CACNA1S, FNTB, GFM1, ADTRP, DCAF4, SLC16A5, TCOF1, PPFIBP2, BTRC, GARNL3, GPALPP1, RAB1A, ZNF839, SLC66A3, NPM3, IFNA21, CORIN, SLC37A1, PCNP, BACH1, E2F1,
RPS16, IFNA10, SLC6A7, IL22, VAT1, PSORS1C1, UBE2D2, HIF1A, NOL10, SLC5A7, TYMS, PSMC3IP, MYL3, GIP, TOE1, B3GNT4, RPL23A, EDN2, DRP2, NUP85, MED8, ALDH1B1, NUDT2, RPLP1, LCT,
CHRM2, NPAP1, CBL, ABCD4, URB1, SMYD5, NGLY1, DOP1B, GAB1, UBE2A, WDR55, MTMR10, OR1F2P, AMOT, FOXE3, NDUFA2, LOC441601, BTF3, PHLDB1, ITGB1BP2, SPDL1, ATP5PO, CYP2U1, PCNA, SH2D4A,
USP29, RPL23AP53, RPS10, GPT, CROCCP3, SLC22A6, CENPO, TLX1, SCLY, ZCCHC4, FRAS1, RIPPLY3, RMND5B, PDCD2, GOLGA1, PRAMEF11, UPK2, PCDHGB5, MTOR, CCDC85C, PIK3C3, ADAMTS6, PPP2R3C, COLEC10, LOC100134713,
TOP3A, GP6, SLC22A14, RBFA, WDR4, HAUS5, UBE2B, FAM86C1P, RPS7, GSTCD, GPR75, LRP3, KRT83, AP5S1, ANAPC15, ARHGAP1, OR2S2, BTNL3, TAS2R4, NOC4L, TIMELESS, TMEM183A, POU4F2, TMEM143, GADD45A,
PKP3, RPS3A, HECW1, FASTKD4, GPATCH4, ATXN8OS, BAIAP2L2, GRIN2C, STRN, KRTAP5-8, RRH, PEX16, PRY, EVPL, LOC100287483, DEFB126, SIRT6, COA4, MRPS18C, VEGFB, DDX19A, TXNRD2, RPL24, PLAC1, PRO2012
